Set: ACAA2
Species: Homo sapiens
Database: Harmonizome dataset LINCS L1000 CMAP CRISPR Knockout Consensus Signatures
Description: acetyl-CoA acyltransferase 2. The encoded protein catalyzes the last step of the mitochondrial fatty acid beta-oxidation spiral. Unlike most mitochondrial matrix proteins, it contains a non-cleavable amino-terminal targeting signal. [provided by RefSeq, Jul 2008] (NCBI Entrez Gene Database, 10449)
Link: https://ncbi.nlm.nih.gov/gene/10449
Set type: gene perturbation
Association: gene-gene associations by differential expression of gene A following perturbation of gene B
Measurement: gene expression by L1000 assay

Increased expression (249):
XIC, PROM1, MUC16, SMC1A, MAGEA3, DEFB1, CLDN10, NVL, IARS2, S100A9, PLCB1, S100A8, SCGB2A1, MAGEA12, RARRES1, MEIS1, BLTP2, ASRGL1, DDX11, ALDH1A3, OXA1L, TUBA1A, KRT5, KIF20A, TARBP1,
S100A7, DSP, TPM2, GAS1, SLC26A2, RGS1, BBOX1, CA12, SMARCD3, KRT14, AHNAK2, NRN1, IFITM3, SLC6A8, CALML5, EMX2, F2R, LOXL2, NFKBIE, FOXD1, CLEC11A, KLK6, LOX, DHRS3, KLK7,
SLC25A6, PDZD2, TMEM45A, TNFAIP3, HCRTR1, PRRG1, ARL6IP5, WFDC2, PLIN3, PFN2, CD58, PALMD, H2AC25, F2RL1, WIPI1, GRAMD1C, MEIS2, SPATS2, RPS5, ADH5, STK10, RAB4A, EVI2A, COL9A3, CD59,
RNF130, IDH2, RPA3, DEGS1, WASHC4, IFITM2, BAMBI, TMX4, SPARC, CNIH4, LMO2, MUC4, SPA17, EYA2, ADD3, RCAN1, CCNE2, ABHD10, KHDRBS3, SNCA, TRIM29, TMPRSS4, TMEM231, PLEKHS1, WWTR1,
CLDN8, TLE1, WNT5A, SOSTDC1, ANPEP, GALNT14, RPL10, GUK1, CLC, SIRT5, SERPINA3, MFAP3L, KRT23, CSTA, PI3, NPTX2, CA2, NQO1, XPO7, GUSBP3, DGKZ, PRKD1, ASAP2, HPF1, CALD1,
BID, HOXB7, RGS2, HIGD2A, PRUNE2, COG2, NCK1, PUDP, PERP, NSDHL, CD14, SLC38A2, PITX3, LYPD1, VCAM1, ATP5MJ, DZIP1, PUF60, DOK5, RPS14P3, CRISP3, ITPKB, CNPY3, CYFIP1, BPHL,
CD200, KLK5, MMP9, MRPS2, NPM1, TPM4, IFT46, ZNF185, ATP1A1, GABRP, KCTD12, GYPC, MTDH, CNIH3, CIAO3, TYRP1, KLK8, ITGA4, KLK10, NIBAN1, TSPAN5, RAB40B, IMPDH2, NRGN, AK5,
RMDN1, MAGEB2, BHLHE41, EHF, YPEL5, HOXB2, PLEKHA1, GUCY1B1, CHST1, SLC22A4, PCNA, PRSS12, PDP1, CEL, FOXC1, ZNF91, SERPINA5, FZD6, ARHGAP32, LCN2, CLCA4, ATP6V1B1, DCPS, SELENOW, TCN1,
ARL3, GNAS, KCNJ2, RGCC, DHTKD1, ST6GAL1, ITGB3, TRAM1, NME5, AP1S1, PADI2, ZNF365, ANKRD13C-DT, MSRB1, MREG, CSF1R, DLD, VNN1, HOXC6, MGMT, UEVLD, IVNS1ABP, KRT10, BAALC, SHROOM2,
SGCB, HS3ST3A1, FLOT2, FAM171A1, RGS4, RAD9A, PPP3CA, P4HA1, LAGE3, PAEP, TFAP2C, CBR3, RPS9, IGBP1, IGSF3, TMEM168, SCG5, PRDX2, KRT15, RCN2, LAPTM4B, LRRC1, CUEDC2, SLC44A4

Decreased expression (249):
RPS4Y1, NFATC3, EIF1AY, KDM5D, LMO3, ZNF589, HSPB8, HPGD, TGM2, ANOS1, PON3, COL14A1, FBLN1, MT1M, TMEM176B, CFD, GPX2, AGR2, NTRK2, TXNDC9, CASP10, ABAT, IL6, FRS2, DDX3Y,
MT1E, SPINK1, RBM47, BEX1, CEACAM6, AKR1B10, GPRC5A, MAOA, EPB41L3, PCSK5, KRT18, NKX2-1, MT1H, SOCS1, FBLN2, MALL, CDH1, ADGRF5, AQP1, MT1F, DYNC1LI2, TPD52, TBX3, NDNF, GJA1,
BMP2, LIPG, SULT1C2, PCP4, TSPAN8, DIPK1A, TPSAB1, MICAL2, IRF8, FRZB, WARS1, DUSP5, HSD17B6, PLA2G2A, MT1G, CPE, FBP1, TGFBI, ELN, GGT1, CCNB1, MT1X, CHGB, SLC7A5, ISG20,
PDE8B, CRISPLD2, CD55, IFI6, ACTC1, RGS5, IGFBP4, MFAP4, VEGFA, GRK5, CES1, CHRDL1, SORD, CTSE, CNTN1, IGF1, FMOD, BAG3, IRS2, CADM1, CLPX, TM4SF4, PCDH9, EIF5B, GPX3,
LPCAT1, NPY1R, GARS1, CLEC3B, CYP4B1, ASPN, AZGP1, ARG2, GSTT1, CYP1B1, TMEM176A, IL13RA2, PCDH17, PELO, TARS1, UPP1, EDNRB, GGTLC1, GRIA2, TM4SF1, RHOBTB3, CFB, PTGS2, MYH11, LGALS3BP,
DNAJA3, SFTPA2, USP9Y, APOA1, ACKR1, EGFL6, C4BPA, SLC7A1, DUOX2, TNXB, MT1HL1, IL33R, SFTPB, RASIP1, CACNA2D2, PPP1R3C, NEDD9, CD38, ETS1, MX2, CPA3, PLPP3, PTPRN2, CXCL13, CALB1,
AEBP1, SLC16A1, SLCO1B3, ALDH2, MBIP, SPINT2, DCLK1, GLA, SFTPC, CXCL14, PARM1, PTGER4, CYRIA, ACP5, AGT, TFF3, PLIN2, LGR5, CH25H, ABCC1, GSPT2, LAMA5, TSPAN13, CRABP1, ACKR3,
SFTPD, RAP1GAP2, NEFH, FZD5, MTCL1, TGFB2, HK2, P3H2, PGC, GLS, CDKN1A, GALNT3, DIO1, PELI1, SUPV3L1, RNF128, KCNJ16, CTH, APLP2, NOVA1, NCF1C, TUBB2B, SERPINB9, PRPF4, RASL12,
VEGFD, ZNF532, TMEM41B, GAB2, THBD, CEBPA, PID1, SLC7A8, APLNR, ZDHHC11, BMP7, TG, CTSL, CDH17, GCNT3, RNASE1, JARID2, SLC22A3, KCNAB1, EZR, LAMP1, TGFBR3, OGN, HEXIM1, ADI1,
COMP, NECTIN2, POLG2, GSE1, THBS4, ZBTB35, ANK2, AKR1C1, DPYSL3, DNAJC12, AGTR1, ADSL, MX1, XYLT1, CTSH, UNC45A, DROSHA, GALNT10, PDIA4, AMIGO2, PDZRN4, TRIM36, CEP15, KBTBD11
